# MOB3B

Organism: Homo sapiens
Source: Harmonizome dataset CM4AI KOLF21J CRISPRi Gene Perturbation Atlas
Set type: gene perturbation
Association: gene-gene perturbation associations by differential expression of gene A following perturbation of gene B
Measurement: gene expression by RNA-seq

MOB kinase activator 3B. The protein encoded by this gene shares similarity with the yeast Mob1 protein. Yeast Mob1 binds Mps1p, a protein kinase essential for spindle pole body duplication and mitotic checkpoint regulation. This gene is located on the opposite strand as the interferon kappa precursor (IFNK) gene. [provided by RefSeq, Jul 2008] (NCBI Entrez Gene Database, 79817)

Increased expression (252):
FRMD7, SLC35G5, NOXO1, OR2B6, NCF4, TM4SF20, CCNB3, TNFSF15, OR10A3, NME8, FOLR3, TLX2, PCDHB9, TRIM15, FAM153A, KLHL35, NTRK1, SIX3, PDE6C, EGFLAM, SLC6A2, CARD18, NPAP1, CHRNG, PRELP,
SLC23A3, C11orf86, MYL7, TPPP, MAS1, ITIH6, SLC22A7, CHRNA10, C12orf42, STEAP4, CCDC87, MEIG1, RBP4, MYL3, SPACA5, TRIM74, C3orf22, GMFG, RGPD4, RGPD3, KCNE4, IDUA, CRYGN, MAGIX, CPLX3,
ASGR2, ABRA, EXOC1L, DNAAF1, FRG2C, FMO1, FMO2, TAF9B, CEACAM8, TSPAN8, IMPG2, KHDC1L, ABO, ABCA8, AHNAK2, CD300LF, C20orf204, RHEX, OR52P1, TMEM225B, H2BW2, ODAPH, CCDC198, GASK1B, GGTA1,
VSIR, OTOF, MROH5, LTK, TMEM236, TMEM235, CBLN3, FCGR2A, NXPE1, TRIM60, IRF4, CLDN5, CCDC17, ACOT1, ZNF436, CYP3A4, NHLRC4, MOV10L1, ABCB11, CELA2A, FOXI2, EXOC3L4, SLC12A5, SLAMF6, MIA,
AWAT1, ADGRG1, TLR5, NKX3-1, FLNC, TRIM7, GP5, CERKL, HSD17B13, KLHL1, THTPA, KCNV1, HLA-DQA2, CXCR4, LY9, C20orf173, PDP1, CH25H, BRDT, APLNR, MRLN, ITGA8, TMEM31, EDN2, CXCR2,
NOX3, DGCR6, TEKT2, VWA3B, PSKH2, SERPINA5, CYS1, FAM209A, PCDHGA2, ODF4, F2RL3, F2RL2, SVOP, WFDC5, OAZ3, LENEP, SIRPG, CALHM3, CALHM1, PPP1R14C, DRD5, FNDC8, LCP1, HTR4, CLCNKB,
OR10G4, GRAP2, RAB3GAP1, TRPM2, TDRD10, KCNJ11, ZFP57, SSX3, IFITM10, OR51I2, GCSAML, ITGAM, SERPINC1, CDCP2, PHACTR3, GPR17, TCN1, MB, MYLK2, SYT5, TTC22, CNGB1, MEPE, RSPH9, SERPINB8,
SERPINB7, GPR150, TYR, CIDEA, IL12B, ZNF835, ZPBP, SLITRK1, NUTM2A, SLC17A6, CSF3R, RUFY4, ADRA2B, COPE, DNAL4, ANKRA2, COQ8A, YAF2, TOMM34, MRPS23, ARHGAP12, MTMR3, UQCC2, UBLCP1, IFRD1,
TEX264, SPTBN5, KCNE2, CFAP90, SLC13A3, TRIM68, STAB2, ATP5MGL, TSPAN16, EML3, MED27, DMWD, BARD1, ALOXE3, ZNF248, SDC1, BACE1, SNRPA, ZNF843, ZSCAN9, SHROOM3, PIK3C2A, PELI1, FBXW12, BCL2L2,
UXT, NDUFA10, NMT2, RNF169, SLCO3A1, SURF4, CNOT1, LY75, SFXN4, DNAJA2, TBCA, ZNF418, CEP162, KIAA0408, TTC4, CPEB1, PRORP, MAF1, DDX18, C15orf40, RNF144B, PYCR2, NCOA1, FBXO5, ZNF622,
CNBD1, H1-0

Decreased expression (90):
- SAXO5 (stabilizer of axonemal microtubules 5)
- LYNX1 (Ly6/neurotoxin 1)
- SP2 (Sp2 transcription factor)
- ZNF804A (zinc finger protein 804A)
- DGKQ (diacylglycerol kinase theta)
- ACADL (acyl-CoA dehydrogenase long chain)
- ADTRP (androgen dependent TFPI regulating protein)
- GABRG1 (gamma-aminobutyric acid type A receptor subunit gamma1)
- TRAM1L1 (translocation associated membrane protein 1 like 1)
- CHAD (chondroadherin)
- CRYL1 (crystallin lambda 1)
- LIX1 (limb and CNS expressed 1)
- H4C1 (H4 clustered histone 1)
- STING1 (stimulator of interferon response cGAMP interactor 1)
- NHLH2 (nescient helix-loop-helix 2)
- GPX2 (glutathione peroxidase 2)
- IGSF23 (immunoglobulin superfamily member 23)
- XKRX (XK related X-linked)
- PCP4L1 (Purkinje cell protein 4 like 1)
- HNF1B (HNF1 homeobox B)
- C9orf43 (chromosome 9 open reading frame 43)
- AZIN2 (antizyme inhibitor 2)
- BOLL (boule RNA binding protein)
- GJC2 (gap junction protein gamma 2)
- LMOD3 (leiomodin 3)
- CDC42EP5 (CDC42 effector protein 5)
- DRD3 (dopamine receptor D3)
- POU2AF1 (POU class 2 homeobox associating factor 1)
- INSM1 (INSM transcriptional repressor 1)
- ZEB1 (zinc finger E-box binding homeobox 1)
- SMAD5 (SMAD family member 5)
- UPK2 (uroplakin 2)
- TFAP2E (transcription factor AP-2 epsilon)
- NUTM2E (NUT family member 2E)
- SGMS1 (sphingomyelin synthase 1)
- NTAN1 (N-terminal asparagine amidase)
- HEXIM1 (HEXIM P-TEFb complex subunit 1)
- TMEM178B (transmembrane protein 178B)
- UNC13D (unc-13 homolog D)
- RNF25 (ring finger protein 25)
- DERA (deoxyribose-phosphate aldolase)
- FBXO8 (F-box protein 8)
- IFT57 (intraflagellar transport 57)
- PLEKHA7 (pleckstrin homology domain containing A7)
- CCDC80 (coiled-coil domain containing 80)
- ZNF697 (zinc finger protein 697)
- HERC1 (HECT and RLD domain containing E3 ubiquitin protein ligase family member 1)
- ANAPC2 (anaphase promoting complex subunit 2)
- KIT (KIT proto-oncogene, receptor tyrosine kinase)
- RAB39A (RAB39A, member RAS oncogene family)
- TASOR2 (transcription activation suppressor family member 2)
- CRLF3 (cytokine receptor like factor 3)
- FLRT1 (fibronectin leucine rich transmembrane protein 1)
- ANKRD7 (ankyrin repeat domain 7)
- RCSD1 (RCSD domain containing 1)
- IDNK (IDNK gluconokinase)
- INO80D (INO80 complex subunit D)
- TMEM209 (transmembrane protein 209)
- BEND3 (BEN domain containing 3)
- MOB3B (MOB kinase activator 3B)
- APOBEC3B (apolipoprotein B mRNA editing enzyme catalytic subunit 3B)
- MED18 (mediator complex subunit 18)
- L1TD1 (LINE1 type transposase domain containing 1)
- BIN3 (bridging integrator 3)
- DPP4 (dipeptidyl peptidase 4)
- CCDC175 (coiled-coil domain containing 175)
- USF1 (upstream transcription factor 1)
- CCDC183 (coiled-coil domain containing 183)
- ELL3 (elongation factor for RNA polymerase II 3)
- RBM15 (RNA binding motif protein 15)
- MRPL38 (mitochondrial ribosomal protein L38)
- SIRT1 (sirtuin 1)
- TRMT13 (tRNA methyltransferase 13)
- FABP6 (fatty acid binding protein 6)
- SRRM5 (serine/arginine repetitive matrix 5)
- PPP1R3E (protein phosphatase 1 regulatory subunit 3E)
- PAOX (polyamine oxidase)
- SLC35D4 (solute carrier family 35 member D4)
- DCAF8 (DDB1 and CUL4 associated factor 8)
- NBEAL2 (neurobeachin like 2)
- SEPTIN2 (septin 2)
- GCNT7 (glucosaminyl (N-acetyl) transferase family member 7)
- PUS10 (pseudouridine synthase 10)
- TIMM50 (translocase of inner mitochondrial membrane 50)
- ITM2C (integral membrane protein 2C)
- RAD50 (RAD50 double strand break repair protein)
- XKR4 (XK related 4)
- MRPL54 (mitochondrial ribosomal protein L54)
- WWP2 (WW domain containing E3 ubiquitin protein ligase 2)
- RAP2C (RAP2C, member of RAS oncogene family)
